# LJP006 A375 24H-saracatinib-10

Organism: Homo sapiens
Source: Enrichr library LINCS L1000 Chem Pert
Set type: genes differentially expressed after treatment with a drug or compound
Resource: https://clue.io/

Up-regulated or higher (89):
ACAT2, ALDH1A1, ALDOC, ASS1, C14orf132, C1R, C1S, C3, CA12, CDKN1A, CEMIP, CEMIP2, CFB, CYP51A1, DEPTOR, DHCR24, DHCR7, EBP, ELOVL6, ERG28, FADS1, FADS2, FDFT1, FDPS, FTH1,
GABARAPL1, GLUL, GPNMB, GRB7, HLA-DMA, HLA-DPA1, HLA-DPB1, HLA-DQA1, HLA-DQB1, HLA-DRA, HMGCR, HMGCS1, HSD17B7, IDH1, IDI1, IFITM1, IFITM2, IGFBP3, INSIG1, KAZN, LDLR, LGALS8, LIPA, LPIN1, LSS,
MEIS1, MOXD1, MSMO1, MTSS1, MVP, NEU1, NPIPB3, NR4A2, NSDHL, NUPR1, ORAI3, PHYH, PNPLA3, QPRT, RBP1, RETREG1, RHOV, SC5D, SCARB1, SCD, SIK1, SLC1A4, SLC2A3, SLC2A6, SPON2,
SQLE, SQSTM1, SREBF2, TGFBR3, TIPARP, TM7SF2, TNFAIP3, TRIM2, TRIM22, TWIST1, VAT1, VEGFA, WIPI1, ZNF331

Down-regulated or lower (68):
S100A9 YKT6 TPX2 COL4A2 HOPX IGFBP7 TPM1 PLAT TMSB15A COL4A6 MAP7 ITGA6 GJA1 RRM2 NCAPG2 PRC1 H2BC8 BIRC5 JCHAIN AZGP1 ZWINT CENPU CDKN3 POLE2 MEF2C
GPM6A PAICS CCNA2 CRIM1 PCLAF CDK1 FABP4 SH3BGRL GATA3 TPBG ASPM COL5A1 HMGA2 TLR4 GINS2 FSTL1 RAD51AP1 MKI67 LTF TDO2 KRT7 SLC38A1 CKS1B CTNNAL1 TYMS
LPL COL4A1 ELANE FHL1 CCNE2 KIF14 DLGAP5 HES1 H1-2 ARHGDIB S100A8 BUB1 FLNB HS3ST1 STX1A F2RL1 MSH2 TACSTD2
